Organism: Homo sapiens
Source: Enrichr library RNAseq Automatic GEO Signatures Human
Set type: genes differentially expressed between conditions of a GEO RNA-seq study

Up-regulated or higher (250):
DDAH1, ZC4H2, FAM3C, IL32, GIGYF1, RNF38, MTF2, XXBAC-BPG246D15.9, STRADB, DUSP10, CD163L1, TNFRSF10B, HEG1, SQSTM1, GALNT7, AMER1, ISOC2, GBP4, DOT1L, TNRC6A, FHOD3, ADORA2B, TGFBI, KCNN2, PIK3R3,
NFKBIA, SNN, PLAAT4, SPNS1, MDM2, SYT8, KIAA1217, ICAM1, IFIT2, KCNMA1, MCOLN1, SERPINE2, MT1X, STAT3, RIPK4, ZNF395, FZD5, FRAT2, TNFAIP2, ANKEF1, DCP2, RHOBTB2, POSTN, APOL6, SVIL,
CMBL, FTH1P21, KIAA1671, IL7R, MGAT4A, RCHY1, TMEM164, FAM222B, BDKRB2, NANOS1, MKNK2, ZNF488, SMIM13, PDGFB, UQCC1, TMEM201, EXOSC5, ALG3, TMEM250, TRIAP1, CABLES1, ATXN7L3B, TTC19, PPP1R3C, MRNIP,
GNPDA1, ACSL5, MIDN, ICOSLG, FIGN, SLC37A2, SLC16A2, MIMS1, ZCCHC2, LRPAP1, PEG10, FAS, SLC1A3, CCNG1, SOD2, ZC3H12A, MARCHF4, MAP3K9, SFMBT2, WWTR1, NADK2, PFKFB3, UBA7, ALDH16A1, MID1,
TGFBRAP1, FTH1P2, KLHDC3, CRACDL, PTPRK, ZCCHC3, RRM2B, RARA, RP11-1415C14.4, LIMK1, ZNF367, PRKAG2, CDC25B, TENT5A, SLC2A12, ZNFX1, DDX49, DISP2, GBP1, TRAM2, KRT80, WDR3, SLC43A2, IL6R, MYBL1,
TAF11, NAXD, CDKN1A, GOLGA7, MPZL2, SPOCK1, MRRF, PTPN14, MSX2, ANKRD52, POLE3, IPO4, RNF144B, PTPRJ, SAA1, TNFRSF10C, TIAM1, TBC1D8, SLC46A1, LAPTM4B, LOX, CTSD, RIC1, CMAHP, POLR1C,
CYP24A1, QSOX2, CSF1, RPIA, GXYLT1, GREP1, SPRY1, THBS1, PRR14L, MARVELD2, NEK6, ERLIN2, PSMB9, HPS5, STK40, SHISA6, TBC1D4, UBB, AGO2, ENC1, THBD, SCN11A, FOSL2, C1DP1, STX3,
FOXRED2, COTL1, JUN, IRF1, NME7, TP53, CMTM4, RP11-611O2.3, KLRG2, DDI2, IFI30, COQ8A, SERPINA3, CELF2, GPNMB, CXCL10, KSR1, SLC26A2, RAB36, SP140L, TGFBR2, JPH2, HECTD2, FTH1P11, SESN1,
AK2, APOL2, ALOX5AP, SRRD, MYLIP, PIAS4, TRIM22, CAVIN2, SLC25A22, TMEM245, ROR1, INAVA, PDGFA, ZMAT3, TLR3, PEX5, DENND5B, SAA2, FAM167A, EDA2R, CCND2, NACC2, GASK1B, CDC42EP3, BTG2,
GTF2E1, C6orf120, SCNN1A, EIF4EBP2, APOL1, FTH1P5, CCND1, GPAT4, ALYREF, MAP2K3, TLR6, CHD7, PHACTR2, BIRC3, LRIG3, COL4A1, TNS3, DUSP23, MIEF1, ACVR2B, SLC19A1, COXFA4L3, ANKRD46, TTC1, ARID3A

Down-regulated or lower (250):
ABTB3, ADAMTS1, ADAMTS6, AIDA, AJUBA, AKAP12, AMPD3, ANTXR2, ANXA2, APPL1, ARLN, ARMC1, ARTN, ATP2B4, ATP2C1, BLZF1, BMAL2, BPGM, C6orf89, CALB1, CALCRL, CALR, CALU, CAV2, CD59,
CD86, CDC16, CDCP1, CERS6, CFAP20DC, CHMP2B, CIDEA, CLDN12, CLIP4, CNBP, CNTN1, COL17A1, COL22A1, COP1, CORO2A, CPEB2, CRIPT, CSTA, CTBP2, CTSO, CWH43, CXCL3, CXorf38, CYP4F11, DHRS9,
DSCAM, EFL1, EHF, EIF4E, EML1, ENTPD3, ESM1, EVI5, EXOC1, F3, FAM110C, FAM180A, FBLIM1, FCHO2, FDPS, FERMT1, FKBP14, FKBP9, FNDC4, FRMD4B, FRRS1, FRY, G3BP2, GALC, GANC,
GJB4, GLTP, GNPNAT1, GPR180, HAS2, HEATR5A, HMSD, HS6ST3, IDI1, IFNK, IKZF2, IL13RA1, IL37, ING1, INPP4B, IPO11, ITPRIPL1, JUNB, KCNG1, KCNK1, KCTD9, KIF13A, KLF5, KRT14, KRT6A,
LAMC2, LAMTOR3, LARP6, LGMN, LIN7C, LPIN1, LRRC8C, LYPLA1, LYSET, MAOA, MAPK6, MARCHF5, MARCKS, MARK3, MAST4, MBOAT2, MCFD2, MFAP3, MICU3, MMP1, MMP10, MNT, MOSMO, MOSPD2, MSANTD3,
MSMO1, MTMR6, MTMR9, MYCBPAP, MYEF2, MYO10, MYO1D, MYO5A, MZT1, NAPG, NCF2, NDRG4, NECTIN2, NLGN4X, NOS1, NRIP1, NT5DC2, NUP205, NUS1, NXN, OCRL, PABIR2, PAPPA2, PAPSS1, PDE12,
PDE4DIP, PDLIM1, PHLDA1, PIGCP1, PITPNA, PITPNC1, PKP1, PLD5, PLEK2, PLP2, PLPPR5, PNLIPRP3, PPARD, PPCS, PPIL4, PPP2R5B, PRNP, PRSS3, PRXL2A, PSMD10, PTGS2, PTPN11, PTPRZ1, RAB12, RAB2A,
RAB3B, RALA, RAPH1, RARS2, RDH11, RGS20, RNF125, RNF180, RP11-382A20.3, RPSAP52, RRAS2, RTF1, RTTN, S100A16, SAMD5, SAMD8, SCG5, SCYL2, SDC1, SDC2, SELENOF, SEMA3C, SEMA5A, SEMA6D, SEMA7A,
SERINC5, SERPINB1, SETBP1, SINHCAF, SLC30A9, SLC8A1, SNRPE, SNX18, SNX33, SNX9, SOCS1, SPHK1, SPRTN, SREK1IP1, STK38L, STON2, SYNE3, TAGLN3, TALDO1, TARS2, TCP11L1, TDRKH, TGFBR1, TMBIM4, TMCC3,
TMED5, TMEM154, TMEM98, TMTC3, TNFSF15, TOR1AIP1, TPD52, TPPP, TRIB1, TRMT11, TSPAN1, TWSG1, UBE2B, USP9X, VKORC1L1, VWA7, WASL, XYLT1, YIPF5, YWHAZP5, ZBED2, ZDHHC21, ZFAND1, ZNF185, ZPLD1

Gene list: Junb Control Keratinocyte-Mediated Inflammation GSE63079 1
Study: GSE63079
